Organism: Homo sapiens
Source: Enrichr library LINCS L1000 Chem Pert
Set type: genes differentially expressed after treatment with a drug or compound
Resource: https://clue.io/

Up-regulated or higher (14):
- CASKIN2 (CASK interacting protein 2)
- CEP104 (centrosomal protein 104)
- CRB1 (crumbs cell polarity complex component 1)
- NUBP2 (NUBP iron-sulfur cluster assembly factor 2, cytosolic)
- PLSCR2 (phospholipid scramblase 2)
- PRY (PTPN13 like Y-linked)
- SLC29A1 (solute carrier family 29 member 1 (Augustine blood group))
- SLC38A7 (solute carrier family 38 member 7)
- SNAPC3 (small nuclear RNA activating complex polypeptide 3)
- SRC (SRC proto-oncogene, non-receptor tyrosine kinase)
- TGFB1 (transforming growth factor beta 1)
- TNPO2 (transportin 2)
- ZNF10 (zinc finger protein 10)
- ZNF91 (zinc finger protein 91)

Down-regulated or lower (19):
- ACSBG1 (acyl-CoA synthetase bubblegum family member 1)
- ADAM17 (ADAM metallopeptidase domain 17)
- ADRB2 (adrenoceptor beta 2)
- ARHGEF18 (Rho/Rac guanine nucleotide exchange factor 18)
- CHEK1 (checkpoint kinase 1)
- CPOX (coproporphyrinogen oxidase)
- CSTF1 (cleavage stimulation factor subunit 1)
- DLEC1 (DLEC1 cilia and flagella associated protein)
- EXTL1 (exostosin like glycosyltransferase 1)
- FUBP1 (far upstream element binding protein 1)
- GRM2 (glutamate metabotropic receptor 2)
- IL17RC (interleukin 17 receptor C)
- LSR (lipolysis stimulated lipoprotein receptor)
- MRPS16 (mitochondrial ribosomal protein S16)
- PEX11A (peroxisomal biogenesis factor 11 alpha)
- TADA3 (transcriptional adaptor 3)
- TICAM1 (TIR domain containing adaptor molecule 1)
- TPD52L2 (TPD52 like 2)
- ZNF586 (zinc finger protein 586)

Gene list: CPC020 PC3 24H-BRD-A87848830-10.0
